# Pirinixic-Acid

Organism: Homo sapiens
Source: Enrichr library LINCS L1000 Chem Pert Consensus Sigs
Set type: genes differentially expressed after treatment with a drug or compound
Resource: https://maayanlab.cloud/sigcom-lincs/#/Download

Up-regulated or higher (241):
GPR183, HLA-DRB1, NEK3, DSE, CDC34, ADM, NPIPB3, TST, TSPOAP1, PEX11A, IGSF6, LIN28A, CFD, KRT8, CCNB1, AGR2, SCGB1D2, EHF, PYGB, ZNF544, CXCL13, PDZK1IP1, TFAP2C, ANG, AUTS2,
ZSCAN18, PYCARD, EXPH5, MAP7, TENT5C, NVL, GUCY1A1, FGF13, OPHN1, GPNMB, LEFTY1, SLC7A7, SRRT, MLPH, PHIP, TACSTD2, KRT15, FAXDC2, CYBB, FOXF1, TFPI2, MRPS2, FAM114A1, NEBL, TUBA1A,
VEZF1, CD200, SSBP2, RIN2, PON3, HSD17B11, PIP, JADE2, PPFIBP2, SCAND1, KDM5D, PLAAT3, ZNF91, HSPA2, TARBP1, CRYM, CEBPZ, GINS2, KRT19, ATP8B1, CDK1, PER2, NOTCH2NLA, RNASE1, ZNF721,
GSTZ1, ZBTB38, DHDDS, PPP1R3C, GALNT7, SDC1, TBC1D9, SELENBP1, GNG11, PRKAR2B, ZNF160, WSB1, ESR1, SFRP1, MYO5C, NDRG2, DDX3Y, CA2, L1TD1, GDF3, UGT2B28, CKS2, FNBP1L, JCHAIN, CYB5R2,
THAP11, TOX3, HMBS, BCL11A, GINS1, PXMP2, HOXB2, MOCOS, ALOX5, RASA4, DEFB1, ZBTB20, ZWINT, AR, SOSTDC1, S100A8, ARF6, ZNF93, MNDA, ZNF586, EIF3G, TLE1, KLK5, ST6GAL1, POLR2L,
EREG, AZGP1, PLEKHF2, MMD, CD40, GOLGA8A, KLF6, TALDO1, CDKN1B, ZBTB18, ZNF264, IFRD2, ADA2, GPD1L, ECHDC2, WIPI2, NTS, VANGL1, GATM, AKR7A3, ST6GALNAC2, IMP4, BTK, HSD11B1, POU2AF1,
AREG, NAV2, MSANTD2, CXCL9, GPC4, CCNF, POU5F1B, IRF8, NANOG, BID, VRK2, BIRC2, CCNB2, DOCK4, SHB, BASP1, CXCL12, MX1, TGFBI, ASB13, ADAT1, EIF3B, ABCC5, DNAAF5, GPX1,
MAP3K5, CLIC4, KLHL21, CSK, HHEX, RAD54B, BLNK, MRPS16, ALDH2, TPD52, PKP4, NUP85, PRR15L, RESF1, HELLS, RPS4Y1, RNASE6, SCGB2A2, TSPAN5, IPO13, SLC39A8, RSRP1, SHTN1, AIM2, NPY1R,
JPT1, ANXA2, ZNF331, SEMA6A, ECHDC3, TFF1, LYZ, LDLRAP1, RAB8A, ANK3, DUT, KRAS, INTS6, AHNAK, BMP4, CDC42, DSG2, APEX1, PIM2, CAPG, SGK1, APOC1, SLAMF7, CYP26A1, TM9SF3,
MS4A1, TRAF5, QPCT, PLAAT4, FMO5, BIK, P3H2, ZNF573, CDC20, CDCA4, TMEM63A, CNOT4, EIF1AY, POLR2I, SCUBE2, TUBB2A

Down-regulated or lower (248):
A2M, ABAT, ABCG1, ACLY, ACSL3, ACTA2, AKR1C1, AKR1C2, AKR1C3, ALDH18A1, ANXA5, AOC1, APBB2, APLP2, ARG2, ARHGEF6, ASAP1, ASCL1, ASPN, ATF3, ATP1A1, BAG2, BCAM, BCAT1, BCHE,
BDH2, BEX3, BGN, BMP2, BPI, BTBD3, BZW1, CALCA, CANX, CASP7, CAVIN2, CCL20, CCN1, CCN2, CCN3, CD248, CD55, CEMIP, CFI, CLEC2B, CLGN, COL14A1, COL15A1, COL16A1, COL3A1,
COL4A2, COL5A1, COL5A2, COXFA4L2, CP, CPQ, CRIP2, CRY1, CXCL8, CYP26B1, DDAH1, DDIT4, DIO2, DKK1, DKK2, DLC1, EGFL6, EGR2, ELN, ELOVL5, EMCN, EMP1, EPHA3, EPS8, F2R,
FABP1, FABP5, FABP7, FAP, FBLN5, FBN1, FEZ1, FGF9, FKBP10, FLNA, FOLR1, GALNT2, GAP43, GCH1, GGH, GMDS, GNA11, GNAS, GOLT1B, GPER1, GSTA1, GSTA4, HERPUD1, HLA-B, HMGCS1,
HMOX1, HOPX, HOXC10, HSP90B1, HSPA12A, HSPG2, IL17RB, IL32, INHBA, INHBE, INSM1, JAG2, KDM3A, KRT1, KRT17, LGALS3BP, LGR5, LHFPL6, LIMA1, LIMCH1, LMO4, LRRC17, LRRN3, LY6H, LYPD1,
MAB21L2, MAGEA3, MAGEA6, MAGED2, MAP4K4, MECOM, MFNG, MGP, MNAT1, MPC1, MSLN, MSRA, MSX1, MYBPC1, MYL12B, NAP1L3, NCOR2, NDRG1, NEDD9, NEFH, NES, NFATC3, NOTCH3, NR2F1, NRXN2,
OLFML2B, ORM1, PAM, PCDH17, PCOLCE, PCOLCE2, PCSK1N, PDGFRB, PDLIM2, PELI2, PENK, PGF, PGK1, PI3, PLA2G2A, PLCB1, PLCB3, PLD3, PLOD2, PLTP, PLXDC1, PLXNA1, PNKP, PNMA2, PODXL,
POSTN, PRAME, PSMD10, RAB29, RABGGTB, RAC2, RAMP1, RANBP9, RCAN1, RELB, RFK, RGS2, ROBO1, RPS6KA3, S100A7, SCD, SCRG1, SEC63, SERPINB3, SERPINB4, SERPINH1, SHC1, SIX1, SLC1A3, SLC25A1,
SLC35G2, SLC39A14, SLC7A1, SLC7A11, SLPI, SMC1A, SOBP, SPARC, SPARCL1, SPINK1, SQLE, SQSTM1, STK38L, SULT1A1, SULT1A2, SV2A, SYT1, TAGLN, TCAF1, TCEAL9, TCIM, TDO2, TENM1, THBS4, TIE1,
TLR4, TMEM14A, TMEM204, TMSB15A, TNFSF10, TNNC1, TPSAB1, TSPAN7, TSPAN8, TUBB2B, UBL3, UBQLN2, USP18, VAPA, VEGFA, VLDLR, VPS4B, WDR7, WWTR1, XYLT1, YES1, ZIC1, ZNF226
